# BRD-K71855503

Organism: Homo sapiens
Source: Harmonizome dataset LINCS L1000 CMAP Chemical Perturbation Consensus Signatures
Set type: small molecule perturbation
Association: gene-small molecule associations by differential expression of gene following small molecule perturbation
Measurement: gene expression by L1000 assay

Increased expression (1):
PRKCH

Decreased expression (1):
- GAPDH (glyceraldehyde-3-phosphate dehydrogenase)
